Gene list: CPC006 U937 6H-15-deoxy-?12,14-prostaglandin j2-10.0
Species: Homo sapiens
Database: Enrichr library LINCS L1000 Chem Pert
Set type: genes differentially expressed after treatment with a drug or compound
Resource: https://clue.io/

Up-regulated or higher (130):
AASS ABCC1 ABR ACAA2 ADCYAP1 ADH5 AKAP8L AKAP9 ALDH18A1 ALDOB AMIGO2 ANKRD12 ANXA2P1 ANXA2P2 AP2S1 AP3S2 APEH ARHGAP12 ASPN ASRGL1 ATP6V0A1 ATXN10 AURKA BTBD3 BTD
BTF3P11 C11ORF48 C1QA C1QB C3 CACNA1D CAPN10 CAPRIN1 CASKIN2 CBX6 CCKAR CCL25 CD40 CD81 CDHR1 CEP76 CFH CHD5 CILP CLEC16A CLIP1 CLN3 CMAS CNTNAP2 COL11A2
COPS7A COPS8 CPD CUL9 DDX18 DENND1C DICER1 DLGAP4 DMAC2 DPM2 DPT DTL EHD3 EOLA1 EP300 ERLIN1 FOXC2 FUT1 GAS8-AS1 GNL3L GORASP1 GPC1 GRID2 GRK6 HNF4G
HNRNPA3 HSP90B1 HSPH1 HUNK IGF1R IGHM IL17RC INVS JUN KIF5C KXD1 LOXL1 MELK MLEC MPZL1 MTF2 MTHFD2 NPHP4 NPY NR0B1 NR0B2 NR3C1 NR4A3 NREP PAX4
PHGDH PHKA1 PKP3 PLCE1 PPP2R5B PRPF4 PTK2B RABL6 REG1CP RETREG2 RFC2 RITA1 RNF34 SLC19A4P SMC1A SPACA9 STX1A SYNGR3 TADA3 TAF4 TBC1D1 TJAP1 TRIM13 TRPM3 UBE2C
USP15 VWA7 WASHC3 WFDC8 ZNF586

Down-regulated or lower (84):
- ABHD2 (abhydrolase domain containing 2, acylglycerol lipase)
- ACSBG1 (acyl-CoA synthetase bubblegum family member 1)
- AKR1C1 (aldo-keto reductase family 1 member C1)
- ARF1 (ARF GTPase 1)
- ARHGAP33 (Rho GTPase activating protein 33)
- ARL1 (ARF like GTPase 1)
- ASAP3 (ArfGAP with SH3 domain, ankyrin repeat and PH domain 3)
- ASF1B (anti-silencing function 1B histone chaperone)
- ATP9A (ATPase phospholipid transporting 9A)
- ATRX (ATRX chromatin remodeler)
- ATXN7L1 (ataxin 7 like 1)
- CACYBP (calcyclin binding protein)
- CAMK2A (calcium/calmodulin dependent protein kinase II alpha)
- CAST (calpastatin)
- CCDC93 (CCC complex scaffolding subunit CCDC93)
- CD40 (CD40 molecule)
- CD68 (CD68 molecule)
- CDC14B (cell division cycle 14B)
- CDK10 (cyclin dependent kinase 10)
- CEACAM1 (CEA cell adhesion molecule 1)
- CEP164 (centrosomal protein 164)
- CEP57 (centrosomal protein 57)
- CEP83 (centrosomal protein 83)
- CHAT (choline O-acetyltransferase)
- CLK4 (CDC like kinase 4)
- COBLL1 (cordon-bleu WH2 repeat protein like 1)
- CREB1 (cAMP responsive element binding protein 1)
- CUL3 (cullin 3)
- CYP3A43 (cytochrome P450 family 3 subfamily A member 43)
- DEPDC5 (DEP domain containing 5, GATOR1 subcomplex subunit)
- DLEC1 (DLEC1 cilia and flagella associated protein)
- DLK1 (delta like non-canonical Notch ligand 1)
- DPP6 (dipeptidyl peptidase like 6)
- ECEL1 (endothelin converting enzyme like 1)
- EIF3M (eukaryotic translation initiation factor 3 subunit M)
- ERP44 (endoplasmic reticulum protein 44)
- ESRRA (estrogen related receptor alpha)
- EVC (EvC ciliary complex subunit 1)
- FERMT2 (FERM domain containing kindlin 2)
- FKBP4 (FKBP prolyl isomerase 4)
- FXYD5 (FXYD domain containing ion transport regulator 5)
- GABRE (gamma-aminobutyric acid type A receptor subunit epsilon)
- GALR3 (galanin receptor 3)
- GATA3 (GATA binding protein 3)
- GGA2 (golgi associated, gamma adaptin ear containing, ARF binding protein 2)
- GPR135 (G protein-coupled receptor 135)
- HAND2 (heart and neural crest derivatives expressed 2)
- HBB (hemoglobin subunit beta)
- HLA-DRA (major histocompatibility complex, class II, DR alpha)
- HOXA10 (homeobox A10)
- HS3ST1 (heparan sulfate-glucosamine 3-sulfotransferase 1)
- HTR3A (5-hydroxytryptamine receptor 3A)
- IARS2 (isoleucyl-tRNA synthetase 2, mitochondrial)
- ICAM3 (intercellular adhesion molecule 3)
- IER3 (immediate early response 3)
- IL1R1 (interleukin 1 receptor type 1)
- INPP1 (inositol polyphosphate-1-phosphatase)
- KIAA0509
- LPGAT1 (lysophosphatidylglycerol acyltransferase 1)
- MRPL19 (mitochondrial ribosomal protein L19)
- NET1 (neuroepithelial cell transforming 1)
- NOTCH1 (notch receptor 1)
- NQO2 (N-ribosyldihydronicotinamide:quinone dehydrogenase 2)
- NR2E3 (nuclear receptor subfamily 2 group E member 3)
- PIK3C3 (phosphatidylinositol 3-kinase catalytic subunit type 3)
- PPP1R17 (protein phosphatase 1 regulatory subunit 17)
- PSMG1 (proteasome assembly chaperone 1)
- RC3H2 (ring finger and CCCH-type domains 2)
- RGS10 (regulator of G protein signaling 10)
- SESN1 (sestrin 1)
- SIKE1 (suppressor of IKBKE 1)
- SIRAL2 (SIR2 antiphage like 2)
- SMNDC1 (survival motor neuron domain containing 1)
- TBX19 (T-box transcription factor 19)
- TIMM9 (translocase of inner mitochondrial membrane 9)
- TNFRSF4 (TNF receptor superfamily member 4)
- TRIB1 (tribbles pseudokinase 1)
- TSR3 (TSR3 ribosome maturation factor)
- XBP1 (X-box binding protein 1)
- ZNF148 (zinc finger protein 148)
- ZNF451 (zinc finger protein 451)
- ZNF821 (zinc finger protein 821)
- ZNF83 (zinc finger protein 83)
- ZNF862 (zinc finger protein 862)
